Gene set: LJP006 HS578T 3H-ZSTK-474-1.11
Species: Homo sapiens
Database: Enrichr library LINCS L1000 Chem Pert
Set type: genes differentially expressed after treatment with a drug or compound
Resource: https://clue.io/

Up-regulated or higher (22):
KDM3A, SMARCA1, DAPK1, CCNG2, XIST, FABP4, PDCD4, SRC, RFX5, APOD, MS4A1, NRIP1, CENPE, SEMA3C, NCOA3, BTG1, SOX4, MXI1, FLRT2, BEX1, TFAP2B, GOLGA8A

Down-regulated or lower (49):
LAMA3 SLPI MYH10 NOP56 KAZN TBX2 LTF TACSTD2 DLC1 CFB CEACAM1 CXCL1 ALOX5 MAT2A PCNA CEACAM5 MUC16 DDIT4 DDX3Y DUSP1 S100A9 AREG CLIC5 CXCL8 ADAM9
GCLM RRS1 ADCY9 HSPA1A TCIM SCGB2A1 EFNB2 SPOCK2 LXN HBB ANXA3 SLC2A3 CP ALOX5AP TYMS TAGLN CDC25A LRIG1 PHKA1 HBD PLK2 PRKCH CDC20 PHLDA2
